# GRPR knockdown 96h A549

Organism: Homo sapiens
Source: Enrichr library L1000 Kinase and GPCR Perturbations
Set type: genes differentially expressed after knockdown, knockout, mutation or overexpression of the named gene
Resource: https://clue.io/

Up-regulated or higher (300):
LY6G6E PDX1 FLT4 CIITA H6PD ARHGAP26 TUB ZNF221 ZFP36L1 FETUB KBTBD2 POM121L2 GHRHR FZR1 CCNP ZNF254 CSHL1 DPYSL4 TCFL5 BHLHE40 OTUD7B IFT54 CYP2A7P1 TRPC4AP PLA2G12A
F11 ADRB1 MYL9 TRAPPC6A ITGB8 TXNIP KCNC2 SUMO4 TTLL12 KMT2D EHMT1 RPL37 FSTL4 HCRTR1 TMEM115 MYT1 ACSL6 NUS1P3 ZXDB FCGR1A MBL1P PCNX2 LOC100131510 RAPSN ZNF549
CDK13 WSCD2 KATNA1 HOXD10 GABRR2 THAP7 NDST1 AACS CASS4 PTPRT GPR27 FRYL AGRP LINC01558 TEX28 SH2D3A KCNQ4 IGHV5-78 CCDC57 HNF4A USP46 XIAP GADD45GIP1 HEYL YY2
SLC2A4 FBXL12 SAP30L HES2 NTN3 PFKL ARSD CAPN2 MVK TAS2R9 TBL1Y SLC22A17 TAX1BP1 ALOX12B ZNF787 PRPSAP2 AFP NPFFR1 MTOR IL23A MTNAP1 ABO QSER1 RAD52 RPS10
FBLN2 TLK2 DRICH1 CACNA1G FBXL18 DRD3 HS3ST3B1 RPS7 PARD6B TSHZ2 TSSK1B ANGPT4 TAB1 MOS SENP5 GPLD1 CCDC40 BAG6 PPP4R2 ATG5 ABCB7 MAPK4 RPA4 GPR50 BCL2L10
MED20 EVX1 LMX1B BPNT1 P2RY4 RIPK2 AFDN SEC61A1 MPIG6B F9 NEUROG3 RGS6 VPS53 ZNF282 DTNB RASAL2 NR6A1 CADM3 HEATR1 TXNRD1 KHDRBS3 LARP4 CACNA1A OR7C1 TMEM63A
CPLANE2 ZNF749 CPEB3 KIF22 UCP1 RREB1 BMP8B TINAGL1 AVPR1A PPIAL4A RBP3 MTRF1 LMAN2 ZNF345 TBX5 UVRAG METTL2B GPR32 HOXD11 LPAL2 TUBB7P PIK3R3 ZNF510 SP3P GBX1
RBBP9 EXTL1 RPS3A MST1 ZCCHC14 FOXJ2 TBX1 SERPINA7 PRDM10 DLGAP4 VCPIP1 ST8SIA5 KCNH1 REST HOXD12 ADARB2 RPS6 PFDN1 PLA2G4A ABCB11 IRX5 H3-4 DUX4L8 RXFP3 GBX2
PHLPP1 ACTA2 CCT8L2 COQ8B LCMT1 STK38 CNOT6 IFNA6 LATS1 PPARA OR1F2P HTR5A PRDM16 MYH15 IKZF1 TRMT11 KIF25 ADRA1A HIVEP3 APAF1 S100A5 CA5A ALX4 PKD2L2 ZMAT5
KLHL36 MRPL58 MTSS2 WAPL FSCN2 CACNA1E SLC2A11 GLP1R RPL13 ZNF79 DNAJC28 RPS20 ARMC8 COPE APOA2 PRR14L PNPLA2 HSPA9 AP3D1 ELP6 CRTC1 AMBRA1 POLL NEUROG2 ZNF768
WIPI2 WNT3 H4C13 CHRNA6 ZNF614 ZNF322P1 BRSK2 AFF1 GRM8 MRTFA HPS6 SETD1A PPP6R1 TAF5L CALM3 SHC3 FBXW10B NR3C1 SLC39A9 KCNA6 PPY TMEM177 ABCG5 POU4F3 CEACAM3
EEA1 AOC4P ABCB8 NLGN4Y CDK20 RASSF4 COQ8A SNAPC4 DCAF15 RGS11 WFDC8 ATF4 TAAR5 PTBP1 CNOT9 PTMS LMTK2 FGF18 EVI5 GH2 GRTP1 RUNX1 C3orf36 A4GALT TNP2

Down-regulated or lower (300):
POLM, UBR2, IDH1, ZFP64, ZMYM3, PMS2P1, PSMC5, CRYGB, SART3, METTL4, LIG3, TRAPPC12, SIK2, VPS16, NAA40, WDR11, ITFG1, LETMD1, RTCB, CSNK2B, BLMH, WASHC4, MCM6, CARTPT, PAOX,
IL22, MTMR6, TECPR2, FRG1, STAP1, MAPRE2, POLR3B, NDE1, AKAP9, TSPAN9, SLC38A7, KHK, HTR1D, ANAPC1, PCF11, PLIN2, CCDC25, CDK17, CDK5, SYF2, PRPS1L1, POMT1, PDCD2, ASB1, GPR135,
SCN10A, ZMYM5, PLSCR1, KDSR, HPRT1, CD81, OSBPL10, GPRIN2, HRH3, CDC25B, SLC38A4, DPF3, KIR2DS5, MAGEH1, PYHIN1, GOSR2, ZFTRAF1, SLC9A5, EWSR1, OGG1, ZCWPW1, IQSEC1, GALK2, B3GALT2, PIK3C2G,
ZNF696, CYP2U1, SMPD2, SUZ12, DIS3, COX8A, KRABD4, RBBP8, ATXN7, SURF2, RHBDL1, TSPOAP1, PTTG3P, RETREG2, KRTAP2-4, NIPSNAP1, HGH1, EIF2B1, RAB3GAP2, SIGIRR, TMEM39A, SLC9A7, DDX39A, HAUS5, NDUFB4,
SLC18A1, GABRG3, SLC7A7, GDF5, DRG1, PEX1, FTSJ3, ARK2N, FSHR, PFKM, GABPB1-IT1, CCZ1B, ZNF557, CYLC1, EDAR, FAM86B1, ADAM30, SENP7, NCOA3, CYLC2, CACNG1, CD248, LSM14A, SLC2A4RG, ALG8,
RXRG, CCNB1IP1, C10orf88, SLC13A1, PPIB, APPBP2, THOC1, OR2H1, TMEM151B, NF2, SNX29, CEP295, COPS6, TXN2, MBD1, SNRPD3, CHEK1, DST, TNFRSF10D, BTBD18, HCN4, OR7C2, NECTIN3, EXT1, ITGB5,
PRDM5, NUSAP1, TYMS, TRPA1, GDF15, KRT37, SS18L1, SLC10A2, GLB1L, BSN, R3HDM1, FMO6P, ACR, YES1, AMIGO2, SLC66A3, ISCU, CCNJ, RRM1, AKAP11, CRYGA, MYCNOS, GLT8D2, SLC2A6, CNTNAP3B,
CERS2, TMEM50B, BIN3, SLC25A12, MRE11, SNX27, PRNP, SLC66A1, CIAPIN1, UBR5, SLC35F6, SURF1, XRCC1, SVEP1, APBB1, RRM2, SPCS1, DUS2, HAUS4, LYZL6, ABCD4, FCF1, BCL9, THTPA, SP140,
THRAP3, RANBP1, DIPK1A, EZH1, CCN6, OR12D3, MROH9, PMM2, ARFRP1, USP14, XYLT1, ADAM20, BTN1A1, OR5I1, HMGB3P1, P2RY10, RBM12, PDLIM2, EML3, FRMD4B, GFRA2, KLHL3, CAT, ADAM5, TMEM144,
ELL2, AKR1A1, NR2C1, NFKB2, TLL2, ZNF268, POLR1HASP, RCOR3, PANK4, TIAL1, C11ORF48, UTS2, IGLL1, APPL2, PRSS3, BTRC, DYNC1LI1, MTMR14, MRPL12, ADTRP, TMEM80, RASSF8, SPRY4, ZBP1, ZNF324,
HOXC5, PAK1, S100A4, SNRPA1, FHIP2B, MOGAT2, EVI2B, DNAI4, CDC14A, GDI1, SLC6A15, PSMA1, RTCA, PGK2, SLC39A6, CT55, HMBS, CUBN, RNF39, TRMT2A, DNAJC22, KLHL22, NCKIPSD, GK2, SCN3B,
EXOSC2, OR7A17, MRPS31, SP2, SCGB1D2, ARF3, NEK1, CPSF7, OXA1L, MIOS, KIR3DL1, PWP1, PTPN12, EGOT, DPAGT1, ZNF3, SLC5A4, CAPN11, SMG6, PRDX3, ZNF202, CAV1, LOC100507284, VSNL1, KIAA1654
